Organism: Homo sapiens
Source: Enrichr library LINCS L1000 Chem Pert Consensus Sigs
Set type: genes differentially expressed after treatment with a drug or compound
Resource: https://maayanlab.cloud/sigcom-lincs/#/Download

Up-regulated or higher (244):
ACP5, ACTA1, ADGRG2, AGR2, AKR1C3, ALDH3A1, ANPEP, AOX1, APOBEC3G, ARPP19, ATF3, ATP2A1, ATP6V1D, AZGP1, BAD, BIK, BIN1, BIRC5, BTK, CA11, CAPG, CCK, CD1E, CDC20, CDC25B,
CDK7, CENPX, CEP83, CHEK1, CHN2, CKB, CKS2, CLEC10A, CLGN, CLN5, COL4A6, COMMD4, COQ8A, CRABP1, CRIP1, CRIP2, CRIPT, CRYAB, CSRP3, CST3, CUX2, CXCL13, CXCL14, DBF4, DCK,
DCXR, DDX3Y, DES, DPM3, DPYSL2, EAF2, EBP, ECI2, EIF1AY, ELN, ELOVL4, EMP3, EREG, EXOSC8, FABP4, FABP7, FBXO11, FCER1A, FGGY, FRZB, FST, FTH1, GALNT6, GAMT, GAS1,
GAS6, GPM6A, GPRC5B, GPX1, GPX3, GSTO1, GTF2H4, GTPBP8, GUK1, HAUS6, HIKESHI, HMG20B, HMGN4, HPRT1, HSD11B1, IDO1, IGLL1, ISG20, ITGAE, ITM2C, KDM5D, KLHL41, KLHL7, KRT18, KRT7,
KYNU, LGALS2, LSM2, LSM4, LSM7, MAD2L1, MB, MED7, MIS12, MREG, MRPL58, MSMO1, MT1E, MT1F, MT1M, MUC5B, MYBPC1, MYCL, MYH2, MYL1, MYL2, MYOT, NAV3, NDUFB7, NEU1,
NLGN4X, NMU, NPM3, NPTX2, NTHL1, NUAK1, NUDT6, NUPR1, P2RX5, P2RY14, PAK1IP1, PAQR3, PCSK1N, PDCD2, PDK1, PDK4, PDLIM3, PEX2, PFDN5, PIM2, PIP, PLIN1, POLR3G, POT1, POU2AF1,
PPP1R7, PRDX4, PRKACB, PROCR, PRPS2, PRR5, PRR7, PSMB10, PSMB3, PSMB4, PSMC3IP, PSPH, PXDC1, PYCARD, QPRT, RAB13, RAB38, RABAC1, RAMP1, RARRES2, RBM3, RBM47, RBX1, RCN1, RETREG1,
RGCC, RNASEH2A, RNF167, RPA3, RPS4Y1, SCG5, SELENOW, SERPINE2, SERPINF1, SHOX2, SLC16A1, SLC1A3, SLC39A8, SLC7A11, SMYD2, SNX10, SNX6, SOCS1, SOCS3, SORD, SPARCL1, SPATA7, SPINT2, ST18, STX8,
SUB1, TAGLN, TBC1D31, THYN1, TMEM14B, TMEM158, TMEM176B, TMEM38B, TNFAIP6, TNFRSF17, TNIP1, TNNC1, TNNC2, TNNI1, TNNT1, TPBG, TPD52, TPD52L2, TPM2, TPM3, TPSAB1, TPSB2, TRAF5, TRAPPC2L, TRIB2,
TRMT112, TSC22D1, TSPAN8, TTN, TUBB2A, TUBB6, TYMP, UGP2, UROD, USP9Y, UXT, WASF1, WDR13, WDR45, WT1, YEATS4, ZBTB35, ZNHIT1, ZSCAN18

Down-regulated or lower (246):
ABCA8, ABCG1, ACACA, ADAMTS5, ADCY1, ADGRF5, ADGRL2, ADIPOR2, AKT3, ALOX5, ALOX5AP, ANKRD11, ANXA9, APPBP2, ARHGAP29, ARHGDIB, ARHGEF6, ATF7IP, ATP1B3, ATP2B4, ATP8B1, AUTS2, B4GALT5, BACE2, BAG3,
BCL3, BPI, BRD4, CALR, CASP2, CD200, CD53, CDK19, CEACAM7, CFD, CFI, CHD4, CLIC5, CNN3, COBLL1, COL1A2, COL6A1, COL6A3, COLEC12, CRISP3, CRYBG1, CTSW, CUX1, CX3CL1, CX3CR1,
CYBB, CYP4B1, DCN, DEFA4, DEFB1, DIP2C, DKK1, DLC1, DLD, DMD, DNAJA3, DNAJB1, DSG3, EDNRB, EIF2S3, EIF4A2, EIF5A, ELANE, EPB41L1, EPHA3, F5, FAM3C, FBP1, FBXL7, FCGR3B,
FLRT3, FN1, FOXO1, FRY, FYB1, FZD6, GATA6, GNAS, GOLGA8A, GSTA1, HGF, HLA-DMA, HLA-DQA1, HLA-DRB1, HMOX1, HNRNPL, HSPA1A, HSPA5, HSPA9, ICAM1, IFI44L, IFI6, IGF2R, IGFBP5, IGSF3,
IKZF1, ITGAM, JCAD, KDR, KIF20A, KIF5C, KLK10, KRT13, KRT5, LAMA4, LAMB1, LAPTM5, LCP1, LDHB, LIMCH1, LRRFIP1, LRRN3, LSM5, LUM, MACF1, MAMLD1, MAN1C1, MANSC1, MAPRE2, MARCKS,
MFSD1, MNDA, MPO, MPPED2, MPZL2, MSH6, MTUS1, MX1, MXRA5, MYO6, NBPF10, NCAM1, NCK2, NDE1, NDRG4, NEDD9, NFAT5, NFATC3, NID1, NME4, NPIPA1, NPIPB3, NRIP1, NTS, NUP210,
OLFML3, OPN3, OSMR, PABPC3, PAK4, PATJ, PCDH9, PCYOX1L, PDGFD, PDIA6, PDP1, PDPK1, PERP, PGAM1, PHLDA1, PHOX2B, PIEZO1, PIK3R1, PLA2G15, PLOD2, PLS3, PLXNA1, PNN, POU4F1, PPL,
PPP1R13B, PPP3CA, PRAME, PRKCA, PRPH, PTX3, PXDN, RALGPS1, RASA4, RBMS1, RGL2, RGS4, RHBDF1, RNASE2, RNASE3, RND3, RNF128, RPN2, S100A12, S100A8, S100A9, SCD5, SCPEP1, SDC3, SELL,
SEMA5A, SLBP, SLC20A1, SLC2A10, SLC2A5, SLC6A14, SLC75A1, SMARCA1, SMARCC2, SMC1A, SON, SOX4, SPOCK1, SPRR3, SRGN, SSBP1, STT3A, SUSD4, SYCP2, SYT11, TACSTD2, TBX3, TCAF1, TGFB1, TGFBR3,
TLE4, TMX4, TNFRSF10B, TP63, TPD52L1, TPP1, TRIM29, TROAP, TRPS1, TSPYL5, UPK1B, UXS1, VCAM1, VCL, VTCN1, WDTC1, WIF1, WIPF2, WWTR1, ZC3HAV1, ZNF586

Gene list: SA-1458026
